# Cd97 Critical Regulator Myeloid GSE135028 1

Organism: Mus musculus
Source: Enrichr library RNAseq Automatic GEO Signatures Mouse
Set type: genes differentially expressed between conditions of a GEO RNA-seq study

Up-regulated or higher (250):
3100002H09Rik, 4930438A08Rik, Abca5, Abcc5, Abcg1, Acp4, Adora1, Adprhl1, AI429214, Aldh3b3, Ankrd69, Anks6, Ano1, Apom, Arhgef25, Arid3a, Asap3, Asb2, Asic3, Atcay, BC049352, Bcam, Bmp1, Ca11, Cacna1g,
Cacnb3, Camk1d, Camp, Cd164l2, Cdh4, Ces5a, Cfap157, Cftr, Chst8, Cimap1b, Ciroz, Clip3, Col18a1, Col2a1, Comp, Cpn2, Cpne6, Cpne7, Crabp2, Cracdl, Crhr1, Cspg4, D130043K22Rik, Diras1, Disp2,
Dlg5, Dlx3, Drgx, Dscaml1, Dynlt1b, Efnb3, Elavl3, Elfn2, Ephb2, Ephb4, Erdr1x, Etnk2, Fam163a, Farsa, Fbxl16, Fcnb, Fgd5, Flnc, Foxn1, Fsd1, G6B, Gabbr2, Gipc1, Gipr, Gm10182,
Gm10600, Gm10643, GM10715, GM10717, GM10718, GM10719, GM10720, GM10721, GM10800, GM10801, GM11168, Gm13237, Gm13932, Gm14036, Gm15544, Gm15703, Gm15801, GM17535, Gm1866, GM21738, Gm3336, Gm37240, Gm4034, Gm4294, Gm5424,
Gm5475, Gm7429, Gm7785, Gm7809, Gm7856, Gm8101, Gm8783, Gnao1, Gnaz, Gng11, Grik4, Grin1, Hpd, Hrk, Ica1, Id1, Igfbp4, Igfbp5, Igkv8-21, Iho1, Kcnb1, Kcnk3, Kcnn1, Kcp, Kif1a,
Kifc2, Krt75, Lamc3, Lhx4, Litafd, Lonrf2, Lpar2, Lpin3, Lrrc46, Ly6a2, Lyz1, Lzts1, Mamdc4, Maneal, Mapk8ip2, Mical3, Mid1, Misp, Mmp17, Mmp8, Mmrn2, Mogat2, Mpo, Mrap, Mroh2a,
Mroh5, Muc5b, Mycn, Myh6, Myh7b, Myrf, Mzf1, Nanos2, Nebl, Nfasc, Ngp, Niban3, Nkain1, Nkd2, Notch3, Nova2, Npas1, Ntn1, Odad4, Olfm4, Pfkfb4, Phyhip, Pip5kl1, Pipox, Pitpnm3,
Plk-ps1, Pnma8b, Pnpla1, Pnpla3, Pparg, Prelp, Prss34, Psca, Psors1c2, Ptges, Ptpn14, Tns1, Rbfox3, Rflna, Rnf128, RP23-202K1.1, RP24-502D8.3, S100a11, Sall4, Samtor, Sdk2, Sema5b, Shank3, Slc38a3, Slc38a8,
Slc46a2, Slc5a10, Slc5a5, Slc6a11, Speg, Spem2, Sphk1, Sptb, Sptbn5, Srrm3, St6galnac2, Stac2, Stap2, Stfa1, Sult5a1, Susd2, Syngr3, Synpo, Syt2, Tcl1, Tenm4, Tes3-ps, Thbs3, Tmem216, Tmem88,
Trcg1, Trhr2, Tsks, Tspan8, Ttbk1, Ttc24, Ttc34, Ugt1a1, Unc45b, Upk3b, Ushbp1, Usp2, Vax2, Vrtn, Wnt3a, Wnt4, Wwc1, Zan, Zbtb47, Zcchc14, Zfp618, Zfp868, Zfp978, Zfp991, Zp3

Down-regulated or lower (250):
Abhd2, Acp5, Adam8, Adamts3, Adcy3, Adgre5, AI314180, AI607873, Angptl2, Anxa4, Anxa9, Apbb1, Aqp9, Arhgef28, Arid1b, Atp2b4, B3gnt3, B3gnt5, B4galt4, Bend4, Bfsp2, Btnl9, Cacna1b, Capn2, Cbr1,
Ccdc90b, Ccl9, Ccm2l, Cd163, Cd244a, Cd24a, Cd28, Cd300lg, Cd40lg, Cdk17, Cdk5rap1, Cdk6, Cdkn1c, Celf4, Cep112, Cep85, Cfh, Cfp, Chd9, Cibar1, Cldn11, Clec10a, Clec11a, Clec2i, Clstn1,
Cnep1r1, Col4a1, Col6a6, Colec12, Cpne2, Crip1, Csf2ra, Csrp2, Csta2, D630023F18Rik, Dennd6a, Dgki, Dhrs3, Hrh2, Dmc1, Dnase2a, Dok2, Dusp3, Dync2li1, Dynlt5, Ecm1, Ednrb, Eeig2, Elane, Ell2,
Endod1, Epcam, Epha7, Erbb3, Erbin, Fam169b, Fcna, Frzb, Gadd45gip1, Gal3st1, Gatad1, Gchfr, Gcnt1, Glipr1l1, Glrx, Gm11110, Gm15928, GM20425, Gm7972, Gorab, Gvin1, H2-Ab1, H2-Ob, H2-Q10, H2ac14-ps,
H2ac23, H2bc22, H2bc6, Hdac9, Hmces, Hmgn3, Hormad2, Hpgd, Hsh2d, Hspa2, Icosl, Ifitm2, Ift57, Igflr1, Ighd, Ighj1, IL1F9, Il1r2, Il22ra2, Il31ra, Itgb7, Elk3, Kcnip3, Kctd14, Klhdc9,
Klhl5, Kmt2a, Lair1, Lgmn, LHFP, Lmo2, Lpar1, Lrp8, Lrrc25, Lrrc8c, Lsr, Mafg, Man1a, Map4k3, Mecom, Meis1, Mgam, Mgst2, Mrgpra2b, Mri1, Mrtfb, Ms4a3, Ms4a6d, Ms4a8a, Msantd3,
Mtss1, Muc13, Myo5a, Myof, Neto2, Nipbl, Nln, Nmnat1, Noct, Notch2, Noxred1, Nphp3, Nr2c2ap, Nrn1, Nsun3, Nxpe5, Oas1g, Olfm1, Or10ad1, Or10ad1b, Orc6, Osbpl3, Osbpl8, Otogl, Padi4,
Pcbp3, Pcdhb16, Pcdhgb2, Pcp4l1, Pdlim7, Penk, Phyh, Pid1, Pir, Plec, Plp2, Plppr3, Pnp2, Poln, Pomgnt2, Ppcdc, Prdx2, Prkaca, Prps1l1, Ptch1, Tep1, Ptgr1, Rgl2, Rnd3, Rnf220,
Rnf227, Rpgrip1l, Rrbp1, Rtl8c, Runx2, S100a4, S100a6, Scin, Scnn1a, Selenot, Serp1, Serpinb1a, Serpini1, Sgip1, Spp1, Sh2d5, Skint3, Slc2a6, Slc36a2, Slc4a5, Slfn4, Smim14, Smim40-ps, Smpdl3a, Smt3h2-ps4,
Snx2, Stag3, Stat4, Sulf2, Tdrkh, Tescl, Tm4sf1, Tmem108, Tmem109, Tmem171, Tmem59l, Tnfsf13, Tnfsf8, Tnfsf9, Tpm4, Tsc22d2, Tshr, Tuba8, Vcl, Zc3h12c, Zfp286, Zfp760, Zfp783, Zfp930, Zfp951

Study: GSE135028
